Genes Down-Regulated In Expression In Ctip2 Null Vs WT Mouse Striatum GSE9330
Homo sapiens, Enrichr library HDSigDB Human 2021

Study: GSE9330
Set type: gene signatures collected for Huntington's disease research
Resource: https://www.hdinhd.org/

Genes (342):
ITPKA, CENPP, GPAT3, VLDLR, DERA, TOMM7, LEFTY2, TCFL5, BLOC1S2, ASB11, NINJ1, SLC25A29, METTL22, RXRG, CAMK1D, EYA1, TEX19, LRATD2, GALT, DNPH1, TOR2A, TBC1D2B, SNHG6, GPR26, TMEM268,
PINK1, ABHD5, ATOX1, CRLF1, FSTL1, NPEPL1, TAB1, KLHDC4, CRABP1, FHIT, KICS2, DRD1, CHCHD10, SMAD3, GRB7, ASB2, BAIAP2, B3GALT1, DBNDD2, CASQ2, MICAL1, TMEM158, PPP1R14A, PANTR1, GAS6,
PPP1R12C, PARS2, GRHPR, LGI2, NUBP2, MOK, ASRGL1, CENPW, SERGEF, DIAPH2, CD302, PINX1, ITGAL, APBA3, LRP10, KRT39, PGAM2, AARS1, RCN1, SYT10, INF2, KCNIP2, LST1, SH3BP4, ACTR3B,
TGFA, HTR1B, LAMP5, ACTN2, RBM43, DHRS7B, PTK2B, NRGN, GNG5B, NUDT8, STARD10, MRPS16, ATF5, HDDC2, GPX1, THBS3, HRH1, POMGNT1, NDUFB9, GALNT18, PPP1R1B, ACRBP, RASAL1, NENF, CCDC88C,
BEST2, ICAM5, GNG13, TSEN54, ADAMTS2, TARBP2, GREM2, CDC25C, NETO1, SLC24A3, ENO3, LRRC27, PLXND1, ZFP3, NGEF, SMPDL3B, RAD18, LAMA2, SYNM, STK38L, RASL11B, PIN1, NDUFB10, CHRM1, RPRML,
DEPTOR, NECTIN3, AREG, NT5E, CHAF1B, NCBP2AS2, ZNF707, TOMM22, FAABTP, GALM, AMN, CDH13, CRACDL, DDX60, IGF2BP3, ZFYVE28, GNAL, ATG16L1, TSPAN9, EEF1D, TTI2, MAP1S, RIN1, TOX2, PYCR2,
RPL37A, MXRA8, RASGRP2, CTDSP2, KLHL15, RGS6, PCP4L1, FHDC1, MEIG1, DDIAS, DBP, NUDT6, ENTPD3, FAM20A, STRIP2, DDX54, MGST1, NEBL, BNIP2, HINT2, NANS, LIN7B, FILIP1, NUDT19, AVPI1,
GDA, ATP5MC1, TMEM231, GOSR1, RTN4RL1, KCNA1, WNT2, GAS5, CACNG1, UBOX5, ARC, DGAT2, CLU, AKR1B15, GAS7, COPS9, CNN2, B3GNT2, MYH8, CARD19, LEMD1, FBXO32, PLEKHG2, USPL1, ZSCAN2,
KIZ, OTUD1, PROKR1, MOCS3, PSMC3IP, PRKCA, TRIM37, LHX9, GMPR, TUFT1, SYNDIG1L, DUSP14, CCDC107, MCUB, MYO5B, REEP5, TLE1, ADORA2A, LPL, GNG7, EMID1, MMP17, GNB4, TAF5L, PLCD3,
FBLIM1, GNG5, LEFTY1, PDGFC, TMEM269, GPI, RASGRF1, THY1, CA11, EGR3, ZNF879, NDUFB4, HEBP1, MSRB1, S100A10, NPFF, RAMP1, PLK2, CARHSP1, STON1, C1QTNF12, IDO1, TNIP1, SSX2IP, FREM2,
LCMT2, MED9, SLC25A15, NIP7, SERPINE2, ACBD4, TRUB2, GNE, MXD3, ARPP21, NEXN, INSYN2A, AKR1B10, COL9A3, CXCL14, ZFPM1, PDE10A, WDR73, EXOC6, CAMKV, LURAP1, SYNPR, GPR6, NCMAP, NRTN,
HSPE1, DCLK3, RPL37AP8, EXOSC6, FAM110D, BCL11B, RELCH, DACH1, SIVA1, DMKN, MBNL2, IMMP2L, ENTPD4, IMPA2, EFTUD2, TUBA4A, SPSB3, SULT2B1, RGS7BP, ANKRD63, ZSWIM7, MPEG1, SEPHS2, TESC, PCDH18,
BRINP3, PKIG, ARHGDIB, GSAP, STON1-GTF2A1L, NSMCE1, SHMT1, MIDEAS, MAP4K1, PI4K2B, HS3ST5, PROSER2, ENPP3, HIP1R, CDPF1, FAM241A, ST7L, LRRC73, RAB3C, RELN, KLF9, OSBPL3, P2RX2, KCNA4, RASGRP1,
NPAS2, MRPS7, ADCY1, NRROS, DCLRE1A, THAP7, CCNJL, ASNS, GABRD, ARRDC4, STK26, MFAP3L, POLR1E, PRMT8, SRM, SELENOM, FHIP1B
